Organism: Homo sapiens
Source: Harmonizome dataset Tahoe Therapeutics Tahoe 100M Perturbation Atlas
Set type: drug perturbation
Association: gene-drug perturbation associations by differential expression of gene following drug perturbation
Measurement: gene expression by RNA-seq

Increased expression (100):
COL6A3, IGFBP3, FAM13A, CXCL8, EGFR, HSP90B1, HSP90AB1, CADM1, CALR, MDM2, SETD5, TIMP3, AKAP12, VEGFA, P4HA1, GBE1, ZNF395, UBA6, MMP12, HELZ, ATP13A3, DDIT4, GDF15, FN1, OGA,
HILPDA, KCNMA1, GNPDA1, EIF4B, NFE2L1, ZNF841, GARS1, LRRC49, HYCC1, LRRFIP1, MXI1, PPFIBP1, GOLGA4, RPLP2, BNIP3, ABCA1, RNF145, CD109, TP53BP1, PDIA3, FLNB, SRRM2, CCNL1, PDIA6, KMT2E,
PRKRIP1, RAI1, GYS1, RALA, CDC27, TMEM41B, HNRNPU, SKIC3, KDM3A, RPL7A, NUP58, SLC2A1, VIM, INSIG2, SNX13, WDR26, MEF2A, ESYT2, SBF2, RRBP1, PLIN2, SEC23A, TNS3, ANKIB1, USP47,
TMED9, MAP2K1, YWHAE, KMT2A, SEC63, CD47, SMAD3, SHB, FHIP1A, LOXL2, GOLGA2, HERC3, MYOF, TMEM39A, PTMA, TBC1D23, RASA2, USP3, SRSF11, SRP54, ZC3H15, ERO1A, PNISR, ANXA2, ARHGAP21

Decreased expression (100):
- GAPDH (glyceraldehyde-3-phosphate dehydrogenase)
- NALF1 (NALCN channel auxiliary factor 1)
- FTL (ferritin light chain)
- ASPH (aspartate beta-hydroxylase)
- HSPA5 (heat shock protein family A (Hsp70) member 5)
- KYNU (kynureninase)
- NLGN1 (neuroligin 1)
- CD44 (CD44 molecule (IN blood group))
- EXT1 (exostosin glycosyltransferase 1)
- MT2A (metallothionein 2A)
- ZC3HAV1 (zinc finger CCCH-type containing, antiviral 1)
- LOC112694756 (uncharaterized LOC112694756)
- PDE4D (phosphodiesterase 4D)
- ZSWIM6 (zinc finger SWIM-type containing 6)
- HNRNPA2B1 (heterogeneous nuclear ribonucleoprotein A2/B1)
- TGFBI (transforming growth factor beta induced)
- EGR1 (early growth response 1)
- NAMPT (nicotinamide phosphoribosyltransferase)
- TXNRD1 (thioredoxin reductase 1)
- MCTP2 (multiple C2 and transmembrane domain containing 2)
- ITGA2 (integrin subunit alpha 2)
- PHF14 (PHD finger protein 14)
- SIPA1L1 (signal induced proliferation associated 1 like 1)
- RPLP1 (ribosomal protein lateral stalk subunit P1)
- SLC7A11 (solute carrier family 7 member 11)
- SDK1 (sidekick cell adhesion molecule 1)
- RPLP0 (ribosomal protein lateral stalk subunit P0)
- IQCJ-SCHIP1 (IQCJ-SCHIP1 readthrough)
- NCOA7 (nuclear receptor coactivator 7)
- INTS6 (integrator complex subunit 6)
- TMSB10 (thymosin beta 10)
- ZCCHC7 (zinc finger CCHC-type containing 7)
- PTPRG (protein tyrosine phosphatase receptor type G)
- LDHA (lactate dehydrogenase A)
- ZBTB20 (zinc finger and BTB domain containing 20)
- LOX (lysyl oxidase)
- VCL (vinculin)
- TAS2R14 (taste 2 receptor member 14)
- IMMP2L (inner mitochondrial membrane peptidase subunit 2)
- DTNA (dystrobrevin alpha)
- NAV3 (neuron navigator 3)
- CALN1 (calneuron 1)
- RPL28 (ribosomal protein L28)
- FBXL7 (F-box and leucine rich repeat protein 7)
- FBXL17 (F-box and leucine rich repeat protein 17)
- SP100 (SP100 nuclear body protein)
- TENM3 (teneurin transmembrane protein 3)
- AUTS2 (activator of transcription and developmental regulator AUTS2)
- NPC1 (NPC intracellular cholesterol transporter 1)
- WWOX (WW domain containing oxidoreductase)
- APP (amyloid beta precursor protein)
- UBAP2 (ubiquitin associated protein 2)
- GLIS3 (GLIS family zinc finger 3)
- VDAC1 (voltage dependent anion channel 1)
- GNG12 (G protein subunit gamma 12)
- UMAD1 (UBAP1-MVB12-associated (UMA) domain containing 1)
- FAF1 (Fas associated factor 1)
- ATXN1 (ataxin 1)
- NEDD4L (NEDD4 like E3 ubiquitin protein ligase)
- GNB1 (G protein subunit beta 1)
- DYNC1H1 (dynein cytoplasmic 1 heavy chain 1)
- CREB5 (cAMP responsive element binding protein 5)
- SMC4 (structural maintenance of chromosomes 4)
- GPHN (gephyrin)
- GRAMD1B (GRAM domain containing 1B)
- SEMA5A (semaphorin 5A)
- PHLDA1 (pleckstrin homology like domain family A member 1)
- CDK14 (cyclin dependent kinase 14)
- RUNX1 (RUNX family transcription factor 1)
- ARF1 (ARF GTPase 1)
- MT1X (metallothionein 1X)
- POTEF (POTE ankyrin domain family member F)
- TPTE (transmembrane phosphatase with tensin homology)
- ABL2 (ABL proto-oncogene 2, non-receptor tyrosine kinase)
- LAMC1 (laminin subunit gamma 1)
- FGF13 (fibroblast growth factor 13)
- PDLIM5 (PDZ and LIM domain 5)
- GLCCI1 (glucocorticoid induced 1)
- NRXN3 (neurexin 3)
- PTK2 (protein tyrosine kinase 2)
- WDPCP (WD repeat containing planar cell polarity effector)
- RNF216 (ring finger protein 216)
- ACTN1 (actinin alpha 1)
- PSD3 (pleckstrin and Sec7 domain containing 3)
- SOX5 (SRY-box transcription factor 5)
- DPYD (dihydropyrimidine dehydrogenase)
- MYCBP2 (MYC binding protein 2)
- HDAC9 (histone deacetylase 9)
- RPL27A (ribosomal protein L27a)
- UTY (ubiquitously transcribed tetratricopeptide repeat containing, Y-linked)
- PKM (pyruvate kinase M1/2)
- AGAP1 (ArfGAP with GTPase domain, ankyrin repeat and PH domain 1)
- AHRR (aryl hydrocarbon receptor repressor)
- MYO10 (myosin X)
- TUBB4B (tubulin beta 4B class IVb)
- NFKBIZ (NFKB inhibitor zeta)
- ELOVL5 (ELOVL fatty acid elongase 5)
- HSD17B12 (hydroxysteroid 17-beta dehydrogenase 12)
- PITPNC1 (phosphatidylinositol transfer protein cytoplasmic 1)
- GRB10 (growth factor receptor bound protein 10)

Set: Topotecan (hydrochloride)_H4
Topotecan (hydrochloride) perturbation in H4 cell line (Tahoe Therapeutics)
